# ANO1

Organism: Homo sapiens
Source: Harmonizome dataset LINCS L1000 CMAP CRISPR Knockout Consensus Signatures
Set type: gene perturbation
Association: gene-gene associations by differential expression of gene A following perturbation of gene B
Measurement: gene expression by L1000 assay

anoctamin 1, calcium activated chloride channel.  (NCBI Entrez Gene Database, 55107)

Increased expression (250):
DNAJA3, ADO, AZGP1, CA2, EGR2, NPY1R, FN1, CXCL10, CFB, GREM1, LGALS3BP, GBP1, NIBAN1, CXCL11, SOX9, SLC38A1, C3, G0S2, IDO1, XIC, CXCL9, STC2, RTN2, FTH1, CEBPB,
PXDN, RSAD2, SKIC2, CD40, WT1, DPYSL3, MICAL2, BEX4, ZFPM2, DLK1, MAF, PROM1, GAS1, SGK1, MSMB, TIMP1, ANPEP, SCPEP1, CPB1, CHI3L1, MN1, CHST15, CPE, SIDT2, IRS2,
ENPP1, IL7R, MMP9, PLIN2, CYP1B1, TNFRSF10B, TES, PDGFC, SIRPA, OBSL1, CXCL13, SDC4, BICC1, PLXNB2, SLC20A1, TPP1, LY6E, ATF3, PIP, GTPBP2, PHLDA1, PLAAT4, RET, GPNMB, ADCY9,
MYBL1, PAFAH1B1, CTSA, ETS2, CLGN, HHEX, TSPAN8, ARMCX1, JMJD6, FABP4, TAP1, ZNF512B, ALB, COL16A1, AHR, NEFH, SGCE, KRT23, TNS1, SCUBE2, BTG2, PTGER3, PIK3CD, ELAC2, COL10A1,
AMOTL2, ELF4, COL5A1, TNS3, ARNT2, SEMA3C, WASHC4, WARS1, SLC24A3, PBX3, GSDME, HSPA1A, MORC2, CLU, BEX1, SOCS1, PDGFRL, RIN2, RAB29, NBPF10, ANXA3, CALCA, PHACTR2, PTGER4, KRT18,
LDOC1, NUPR1, PPIF, H2BC5, SIKE1, PRKAR2B, TARP, IL32, XPO7, BST2, ITGAM, SQSTM1, AMIGO2, SARAF, SERPINA1, MYH10, AGT, THBS1, COL14A1, CLC, NRBF2, GABARAPL1, SLC36A1, SMC1A, CEACAM6,
SLC39A14, TENT4A, HTRA1, CXCR4, GDF15, SERPINI1, RNF128, S100A4, NOTCH2NLA, DENND5A, MAFB, NLRP2, STIP1, ALOX5, GSTM3, MGRN1, ABCC1, VEGFC, ZNF623, IRS1, BASP1, NUAK1, TMEM158, CX3CR1, GADD45A,
NCF2, DHCR24, NBL1, VCAM1, PEG10, PTK2, IFI30, COL4A5, SUCO, KAZN, GUCY1A1, LEPROTL1, VEGFA, SCG5, SIK1, ENTPD4, MOSPD1, TRIB3, ARHGEF18, MAT2A, SH3BGRL, PILRB, GUSB, SLC30A1, BAMBI,
PDE4A, CRISP3, TMED5, PFKFB3, CERK, GRP, ZCCHC14, DEFA4, CDC34, MEST, LMO2, SUPV3L1, KRT8, CDH11, TIMP3, ATG101, MARCKSL1, SLC19A2, PTPRE, ACADVL, STEAP3, HAUS3, UROD, VCL, PLA2G7,
RRBP1, GLA, STAP2, PDLIM5, NGFR, RABGGTB, PGRMC2, EIF3B, CCL8, CD74, RRAGA, TSPYL5, MAGED2, CCL2, STK38, PRRC2C, GNA15, AKAP10, NCAM1, MAP4K3, DNMT3A, AQP1, GAL, UBR4, NCF1C

Decreased expression (250):
HSPB1, CA12, S100A7, METRN, RPS4Y1, KRT6A, MSX1, SFN, EMX2, AKR1B10, LY6D, FABP5, ALDH3A1, HOXB7, MAP2K6, S100A2, SPRR1B, CARMIL1, CNR1, HDDC2, KDM5D, EIF1AY, ERAP2, HEBP2, RBM3,
RCAN1, ACOX2, DSG3, NRN1, TXN, CXCL5, SSBP2, TSPAN6, FGFBP1, SPRR3, ALDH1A1, GPM6A, ECI2, HSPA2, CLEC2B, MGP, ABCG2, SPINK5, EMP1, RHOA, FBXO11, SRPX2, TARBP1, GTF2H5, DHRS3,
PLA2G2A, RSL24D1, SPA17, DUSP1, GYPC, MLF1, KRT13, MMP12, PFKL, ACP6, CTSZ, DDX3Y, IFT20, SERPINB3, ITM2A, GRIA2, RHCG, PSMB3, CCNA2, NME4, TUBB2A, DRC9, NEDD9, PLCB1, PTGES,
CDKN3, LRRN3, SELENOT, DLST, PTBP3, HPGD, ENPP2, IL13RA2, RIOX2, TXNIP, BPHL, GPM6B, PLP1, CRYL1, FABP7, RPL36AL, FABP6, TMEM14A, OSTF1, ZIC1, PCOLCE2, CRK, EDN3, CD34, S100B,
DKK1, GALNT12, RAB11A, AMDHD2, GAP43, SERPINB4, NPM1, PTTG1, TYRP1, MALL, PI3, REG3A, SLIRP, CD59, MYO5C, ELAVL1, SPRR1A, PEX2, UQCRC2, MED6, VSIG4, MRPS16, AMACR, TENT5C, PIR,
SCN3A, ARL6IP5, ODAM, CDK1, RHOB, RPL35, THOC7, PTCH1, AK1, ARL3, CD48, NTS, POLE2, ANAPC15, GPHN, RMND1, GNAI1, ID3, SOSTDC1, PERP, PAMR1, MOXD1, BMP7, TAGLN2, FKBP5,
ABHD14A, TP53I3, TOMM22, EFNB2, DLGAP5, GNAS, HOXC6, DSTN, SLC39A4, TMEM100, SPRR2B, RAB25, AP1S2, POLR1D, CALB1, CALML4, SCEL, PPP6C, SPP1, EIF3E, IFITM3, ANK3, ATP5MC2, TMEM14B, SGPP1,
DDR2, ADPRM, C1QTNF3, AHI1, AOC1, SPCS1, KRT6B, CHAC1, MECOM, PCSK5, FCGBP, NUP37, ATP5F1C, RWDD1, PLIN3, AQP4, FLI1, TMEM231, MKNK1, ING3, GTPBP8, ANXA1, MNS1, FKBP11, SLC1A1,
AGA, TMPRSS4, HSDL2, CETN2, RBBP4, KLF9, TMEM47, IGFBP6, MEOX2, TIPIN, ACTB, CAPNS1, SPC25, TAC1, NDUFA3, ARHGAP15, PRL, CXADR, BCLAF1, DMAC2L, PADI3, NDUFB1, CIAO3, EPHB2, ATP2B1,
GARS1, CAPZA2, ENO2, DUT, FRG1, MAL, DIO2, TIMP4, PCDH9, YBX3, COMMD8, TRAF3IP2, KRT1, HPF1, PIN1, KIF20A, PPA2, KRT16, NES, BAG2, ALDH1A3, MDFIC, SKIC8, REV3L, MRPL39

Link: https://ncbi.nlm.nih.gov/gene/55107
